Set: BF-29-LU75_0.1uM
Species: Homo sapiens
Database: Harmonizome dataset NIBR DRUG-seq U2OS MoA Box Gene Expression Profiles
Description: Dose=0.1uM, Voxelotor, Hemoglobin Subunit beta (Sickle Cell Anemia Variant) Polimerization Inhibitors targeting HBB (Novartis, 71602803)
Link: https://pubchem.ncbi.nlm.nih.gov/compound/71602803
Set type: drug perturbation
Association: gene-drug perturbation associations by differential expression of gene following drug perturbation
Measurement: gene expression by RNA-seq

Increased expression (170):
LGALS3BP DNAJA1 COX8A NDUFB10 LGALS1 RPS15 RPL37A TIMP1 AXL APEH LMNA THOC6 RTRAF SNRPB TIMM17B NDUFA13 ARF5 SNX8 CORO1C EIF5AL1 NDUFA11 BOP1 HMGA1 FAAP20 POLR2L
TBCB ATOX1 PTOV1 OLFML3 PHPT1 SEC61A1 FTL RPL18A PFN1 C12orf57 NDUFS7 SSNA1 ISG15 COX6B1 HSD17B10 PLEC WDR46 KRT17 YIF1A FUOM MFAP2 RABAC1 COX5B TUBB UBA1
REXO5 RAD9A RPL28 LMNB2 CMTM3 METRN IMPDH2 FAU CTSA PDLIM4 GADD45GIP1 PMEPA1 SRMS CD81 RPS5 PPP4C PPP1R9B MVP EXOSC4 TINCR PRAF2 MAP7D1 HYAL2 SCAND1 ZNRD2
CAVIN1 KRT81 LAMTOR1 DLX4 YDJC ELOVL1 BLVRB PDIA4 EIF3G GSTP1 RNF145 CTDNEP1 SNRPD2 SCAMP3 BOK DPM3 PEX14 OLR1 PPP1CA ATP5F1D ECH1 PSMC3 ECHS1 VAPA TNIP1
P4HB SEMA7A TRIB3 DYNLRB1 SELENOM GUK1 PSMB3 MFSD2B NHP2 NDUFA3 P2RX4 IFITM3 BCL7C ACTN4 MICOS13 DTNB LTBR TMUB2 POLR2E PLIN3 HSPB1 PYCR1 ELOB CDC20 RPS2
CIB1 ARL2 CCND3 NAA38 TOMM40 MPG MAF1 PSMB6 CFAP69 RPS27 EGFL7 AGTRAP CNN1 SNX17 ADGRE5 RPL15 DOK7 UNC13D CIAO2B TPM2 TMEM205 MBOAT7 SNRNP200 CRTAP HSPBP1
ERGIC3 ATP13A5 GPS1 PAFAH1B3 UFSP2 ZDHHC8 ABHD14A-ACY1 JOSD2 ARC KRTCAP2 OAZ1 AP1M1 GIT1 PTGES2 EHMT2 TMEM132A PRPF8 AP2S1 SELENOW KRT18

Decreased expression (251):
GNAS PRAME MTCH1 RPL27A TPM1 ATP5PF ACTG1 SEC61B EEF1A1 CLPTM1L TPT1 LAPTM4B COTL1 WDR45B HNRNPA2B1 NME1-NME2 RPS4X FEN1 DHRS2 RPL34 RBM3 TOMM7 ZBED4 PGK1 DYNLL1
TARDBP RPS23 YBX1 CCT6A RPS17 RPL3 EIF1 EEF1D EIF3I HNRNPAB RPS27A LRRC37B NACA S100A10 RPS20 RPL12 ANXA5 RPL23 RPL11 SAV1 MEA1 SSRP1 KTN1 RAN MNAT1
SP8 HNRNPD VIM RSL24D1 TMED9 GRIPAP1 NMT2 RAB5IF LDHB FKBP3 RPL4 HMGB2 CMAS TSEN34 STMN1 THOC7 ACTR2 MAPK1IP1L COX7A2L IGBP1 MRFAP1 RPL7 HACD3 RPL9 ACAA1
AHNAK RPS12 PFDN1 FADD SUMO2 PCLAF DCAF12 RPS8 ERH PDIA6 SS18 FTH1 RPS11 ANP32B SNX5 TYMS COX6C FN3KRP DDX5 GPBP1L1 SACK1D NPM1 FSTL1 MTHFD2 TIMM23
TAF9 PAICS PDCD6IP PEPD NBEAL1 MORF4L1 MAGEA1 DHX38 CIAO2A ADI1 RAB32 CHCHD7 RPL27 AMZ2 ARG2 SLC39A14 TMX1 REPS1 MYCBP2 PDHB SERF1A APEX2 ITGB1BP1 DNAJC19 ARPC2
EID2 PSMA1 PPA1 ECI2 KRT10 SLC25A5 IAH1 CBX3 UMPS TULP4 NFKBIA ARPC1A MCM3 ATP5F1E PRKRA CHCHD1 TSPAN31 CHCHD2 SLC39A11 SKA3 PEBP1 PSMG2 GID8 SOD1 RPL17-C18orf32
TMEM219 CENPF ZNF410 DCTN3 TUBB6 SMIM12 SMIM19 NLRP2B C12orf75 CTNNA1 NEFL ANXA1 MAPK9 BUB3 C1orf174 SRSF3 DSCC1 PRIM2 RPL30 COPB1 NDN PFN2 ANKFY1 TM2D2 OSTC
NAIF1 TOMM20 RPL6 XRCC5 SNRPA1 CCN2 SMARCD1 ZCCHC3 TMEM97 ZNF174 NPC2 RPL35 OCIAD2 RPS26 HOXB13 WEE1 TUBA1B RPS13 HDDC2 CNOT8 MRPL53 PFKM RPL10A EBPL TPD52
SMG1 LAMTOR5 DSN1 HPS4 GAR1 USP32 SLC30A5 SMCHD1 SEC13 PLPBP CTSC SH3BGRL RAB6B PARP2 RTF2 SDR39U1 CITED2 FAM3C SMAD3 BCL7B PSMB5 HNRNPA1 SNRPC HINFP PRMT6
ACO1 DDX6 ISCU DAND5 BMS1 WARS2 TUBA1A OLA1 CALM2 NCBP2AS2 TMA7 AKR7A2 LAP3 TFDP1 SIKE1 YWHAG SYMPK TMEM123 CKS1B TXNDC11 UCKL1 RRM2 CHST1 USP34 CHMP4B
NSD3
